# Gene Profiling Study Colorectal GSE50760 1

Organism: Homo sapiens
Source: Enrichr library RNAseq Automatic GEO Signatures Human
Set type: genes differentially expressed between conditions of a GEO RNA-seq study

Up-regulated or higher (250):
DCAF13, ARMC10, FPR2, STIP1, RUVBL1, NEK5, CCN4, RPP40, BGN, XPO5, IFRD2, ACACA, E2F6, BYSL, CBX4, CDK4, F2R, CD82, VARS1, RASAL2, POLR2D, MORF4L2, EIF5A2, SNTB1, PDPN,
IFITM1, SLC11A1, GMPS, LZTS1, POLR1A, TSEN15, BMAL2, MET, MEMO1, POLR2K, MRGBP, PDCD2L, CFAP157, GTPBP4, EXOSC7, SNRPG, PODXL, TRIM27, SULF1, LRP8, DOCK6, SNAI1, TPD52L2, EPOP, CCT4,
ATP6V1E2, SF3B3, GRINA, TBC1D16, WDR75, CDK2, ZC3HAV1L, IMPDH1, PLAU, URB1, EIF5B, POLB, NIT2, CSE1L, SPINDOC, MINDY4, PPRC1, GLRX3, ANAPC7, ARMCX3, S100A11, SSBP1, ACTL6A, OSM, EVA1A,
EIF3B, USP31, GPATCH4, PRR7, GPN3, SLC7A5, COL6A3, DDX56, TIMP1, IFT56, SMARCC1, WNT2, GTF2IRD1, METTL1, WDR46, ERFE, TTYH3, NUDCD1, TSLIG3A, ADAMTS6, PMAIP1, RRP12, IPO7, OGFOD1, LDLRAD3,
IL11, TEAD4, DKC1, MRPL17, SSB, HSPH1, NUP43, IL6, FCGR1A, JAG2, PIBF1, SPARC, LOXL2, SET, YTHDF1, NOL6, CLDN1, NUP188, PSMD14, GART, KIF26B, DCUN1D5, ATP11A, TMEM165, THY1,
CCT6A, NUCLEOLIN, NME1, RNF8, SERPINH1, HSP90AB1, TOMM6, GARS1, SLCO4A1, RRP9, PNO1, ACLY, TRMT112, SLC6A6, CTPS1, KLHL35, PSME4, FKBP10, PLXNA1, ZBTB12, GPX8, ELOC, ALKAL1, HOMER1, MTHFD1L,
CAD, DPY19L1, SLC35B2, CPSF3, DCTD, EPHB4, BOD1, STRAP, ESM1, AQP9, WDR43, COL12A1, STC2, RPL7L1, ADAMTS2, PRELID3A, DKK2, EIF2S2, UTP4, INTS13, YEATS2, CBX8, CGREF1, DARS1, LIPG,
TMEM185B, MCM6, AC093724.2, RIPK2, ENC1, WDR77, MDFI, ASPHD1, NOP2, IPO11, TPM4, FASN, RPGRIP1L, EPHX4, VCAN, UBAP2L, CCND1, ENTR1, COL5A2, PKP4, SNRPD2, HYAL2, RAN, FAP, HECW2,
PPIL1, FAM86C1P, UBFD1, TGFBI, COL4A1, IFITM3, PFDN6, COL8A1, HM13, XPOT, ETV4, PPA1, TLCD3A, GPR180, CEBPB, EEF1E1, PDCD5, NOP58, NAT10, HAUS6, FJX1, CCT3, IARS1, RCN1, TNFRSF12A,
TXNRD3, NMD3, PRMT3, UTP20, ELFN1, ULBP1, DNAJC10, PCDH17, BOP1, COL1A2, RPAP3, CBX3, SLC39A10, CALU, BHLHE40, OLA1, SH3PXD2B, SHROOM4, MCM3, COL1A1, TCOF1, PRPF4, CFAP263, MSANTD3, UGGT2

Down-regulated or lower (250):
ABCA10, ABCA8, ABCC13, ABCG2, ABHD3, ABI3BP, ACADS, ACAT1, ADAMDEC1, ADCY5, ADCY9, ADGRB1, ADH1B, AHRR, AKAP19, AKR1B10, ALPI, AMPD1, ANK3, ANKRD36BP2, AP3S2, APPL2, AQP8, ARPIN-AP3S2, ATP5F1A,
BCL2, BEST4, BMP3, C11orf86, C14orf180, C16orf89, C1orf115, C1QTNF7, CA1, CA10, CA2, CA4, CA7, CACNB1, CCDC68, CCL15-CCL14, CCNYL1, CDC14A, CDKN2B, CFD, CHAT, CHP1, CIPC, CLCA4, CLDN23,
CLEC3B, CLEC9A, CNNM2, CPEB3, CPNE5, CPNE8, CWH43, CYP2B7P, CYP2D6, CYP4F29P, DAO, DHRS11, DHRS7C, DISP2, DMRTA1, DNAI4, DPF3, EDN3, EGLN1, EIF4E3, ENDOD1, ENPP6, EPB41L3, EPHX2, ETFDH,
FAM107A, FAM135B, FAM151A, FUCA1, GCNT2, GDPD2, GFI1B, GLP2R, GLRA4, GLTP, GNA11, GNA13, GNG7, GPAT3, GRAMD2B, GREM2, GSTM2, GSTM5, GUCA2A, GUCA2B, HADHA, HIGD1A, HPGD, HPSE2, HRCT1,
HRK, HSD17B2, IGHV3-38, IGHV3OR16-15, IGHV3OR16-9, IGKJ3, IGKV7-3, IL16, IL1R2, IL6R, IQCN, ITGA8, ITM2A, KCTD9, KLF4, KRT24, KRT9, LAMA1, LDHD, LGI1, LIFR, LIPC, LPAR1, LRRN2, LUZP2,
LY9, LYPD8, MFSD11, MIER1, MIER3, MS4A12, MT1JP, MT1M, MTM1, MUSK, MXI1, MYO15B, MYOC, MYZAP, NAAA, NAALADL1, NBPF10, NBPF14, NPY, OAF, OR2S1P, OTOP2, OTOP3, OTUD7A, P2RX1,
PACSIN2, PAG1, PCSK2, PDCD4, PDE6A, PDE8A, PDE9A, PEX11A, PEX26, PHLPP2, PHYKPL, PI16, PKIB, PLCD1, PLCE1, PLCL2, PNOC, PRDX6, PRKG2, PTGDR2, PTH1R, PTK2B, PTPRR, PXMP2, RAB39B,
RCAN2, RERGL, RILP, RIOK3, RNF152, RP11-848P1.9, RSPO2, RUNDC3B, SCARA5, SCIN, SDHAP1, SDHD, SEMA6D, SLAMF6P1, SLC17A4, SLC17A8, SLC22A5, SLC25A20, SLC25A23, SLC25A34, SLC26A2, SLC27A6, SLC2A5, SLC30A10, SLC35G1,
SLC36A1, SLC4A4, SLC51B, SMIM5, SMPDL3A, SOCS6, SPECC1L, SPIB, SPINK2, SPPL2A, STAP1, STMN2, SULT1A1, SULT1A2, SYNE3, TBC1D27P, TENT5C, TESK2, TEX11, TINCR, TM6SF2, TMCC3, TMEM220, TMEM236, TMEM37,
TMEM72, TMIGD1, TMT1A, TNFRSF13B, TNFRSF17, TP53INP2, TRHDE, TRPM6, TRPV3, TSPAN7, TUBAL3, UBE2FP1, UGP2, UNC5C, UNC5D, USP2, VAPA, VSTM2A, WSCD1, ZBTB7B, ZDHHC7, ZER1, ZFYVE28, ZNF575, ZZEF1

Study: GSE50760
